Organism: Homo sapiens
Source: Harmonizome dataset CM4AI KOLF21J CRISPRi Gene Perturbation Atlas
Set type: gene perturbation
Association: gene-gene perturbation associations by differential expression of gene A following perturbation of gene B
Measurement: gene expression by RNA-seq

Increased expression (280):
STARD5, TMEM190, RIMBP2, CEACAM20, PCDHGA4, OSR2, PGLYRP1, TSSK6, SLC6A12, TAS2R46, TIGD3, RTBDN, MYH15, AMBP, OR56A3, ANKRD2, MBOAT4, RNF222, TMPRSS7, BGN, GBP1, SCUBE1, ATOH7, SLC38A8, TMEM217,
IQCN, DLK2, PRELP, HBZ, GLUD2, OR10A4, HEATR9, KNG1, PCDHB7, CYP2E1, CLEC12A, CCDC116, HLF, HLX, UPK3A, ABCC9, NCCRP1, NAPSA, PDZD9, SLC6A2, MUC20, ADAMTS4, RXFP2, MILR1, ZNF467,
UNC13C, MBD3L3, PLCH2, CD164L2, ASB14, MFAP4, GTPBP2, GPR22, TGFB3, KCNRG, ADGB, KCNJ2, KHDC3L, RFX6, LRG1, USF2, TNFSF15, S100A3, RIMBP3C, AZGP1, TMEM89, CRH, GSTM5, TRPV5, CIMAP1D,
VN1R1, HTRA4, KRT86, ADRB1, LRTM3, POU2F3, CNTN5, LTK, SMC5, LINC02268, VCX3A, UTS2, HBG2, GPX6, CTXND1, GLYATL1B, CFAP299, CATSPERZ, TBXT, LORICRIN, FAM237B, VSIR, GIPC3, ZAR1, MCHR2,
AVPR1A, TACR2, MS4A13, NKX2-5, IL12RB1, OR5H2, CD300LG, ATP13A4, DDX43, CPED1, SLC22A11, P2RY6, P2RY8, FABP9, PLVAP, ARL5C, SNX20, S100P, EXOC3L1, ARMS2, FAM186A, MIA, TPTE, FAM178B, CLIP4,
HPR, CHRD, TNFRSF17, PTGDR2, PIGZ, GRAPL, HHIPL2, ADGRF5, SLC7A4, LPAR5, TEX12, C9orf57, TMIGD2, AGR2, DMTN, MYH7B, FGF16, SNTN, PTCRA, VSTM1, C8G, LAMP3, RHAG, CHRNA1, KLK7,
ZNF598, FBXO40, ZMYND10, A3GALT2, HMGCS2, CT55, DUOX2, TSLP, DYDC1, DQX1, THTPA, SYNE3, DUSP26, APOD, RORC, IL11, LMOD2, ODF1, GABRR1, CYS1, KCNF1, SPINK9, FBXO32, KLHL1, NEIL1,
GREM1, CYP27B1, MPP4, CDRT15, IL18R1, NKX6-2, ZNF804B, SLC25A34, MEIG1, OTP, TBKBP1, OR52N2, CDK14, ATOH1, GALNTL5, CAPG, ETV3L, MYO16, LGALS9, ANKRD30A, IRX1, MS4A12, NXF3, POU5F2, PRTN3,
TGM7, PDE10A, SI, SLC4A1, FCAR, LRRC38, CISH, SYTL4, C5orf46, SLC25A31, LPA, LPO, EFCC1, RIBC1, TMSB15A, DCAF12L1, H2AJ, KICS2, GRIN3A, ALG12, BST2, NID1, SHB, KPNA3, SERF1B,
RGMA, PGBD4, H4C12, SAT1, MYLK, HPRT1, ELAVL4, NRSN1, EBF2, VWC2L, SLC12A5, RNF212, PLEKHM2, UBE3A, PLPP3, MTARC1, GPR107, KLHL22, TBC1D14, FBLN7, INO80D, LETMD1, SEMA3F, MLH3, AACS,
ZNF175, HINT2, PKP3, TPM1, MCM3AP, CWF19L2, HIPK1, VWA1, DOC2B, ZC3H8, CSTF3, KCTD1, LAMA3, RAP1GAP, EHMT2, RAD51C, ING3, COL9A1, CD320, CHAF1B, SESTD1, AZIN1, EPHA8, HHIP, ZBED8,
OGDHL, GSTO1, EXOSC4, LPIN2, ZCCHC3

Decreased expression (111):
- ESRRA (estrogen related receptor alpha)
- SSC5D (scavenger receptor cysteine rich family member with 5 domains)
- ERAS (ES cell expressed Ras)
- MPPED1 (metallophosphoesterase domain containing 1)
- SHBG (sex hormone binding globulin)
- CD101 (CD101 molecule)
- TMEM175 (transmembrane protein 175)
- EXOC3 (exocyst complex component 3)
- GPR78 (G protein-coupled receptor 78)
- CR2 (complement C3d receptor 2)
- TTLL9 (tubulin tyrosine ligase like 9)
- KCNK7 (potassium two pore domain channel subfamily K member 7)
- FOXP2 (forkhead box P2)
- ABCC3 (ATP binding cassette subfamily C member 3)
- UQCR10 (ubiquinol-cytochrome c reductase, complex III subunit X)
- ALLC (allantoicase)
- LEMD2 (LEM domain nuclear envelope protein 2)
- GABRG1 (gamma-aminobutyric acid type A receptor subunit gamma1)
- PKP1 (plakophilin 1)
- ACOT12 (acyl-CoA thioesterase 12)
- CPLX1 (complexin 1)
- C11orf87 (chromosome 11 open reading frame 87)
- NPR2 (natriuretic peptide receptor 2)
- CD300A (CD300a molecule)
- KIF1C-AS1 (KIF1C antisense RNA 1)
- TSPAN8 (tetraspanin 8)
- AMH (anti-Mullerian hormone)
- TMT1A (thiol methyltransferase 1A)
- INCA1 (inhibitor of CDK, cyclin A1 interacting protein 1)
- LRRC26 (leucine rich repeat containing 26)
- PLCD4 (phospholipase C delta 4)
- LDB3 (LIM domain binding 3)
- PCDHAC1 (protocadherin alpha subfamily C, 1)
- LAMB4 (laminin subunit beta 4)
- MEPE (matrix extracellular phosphoglycoprotein)
- TTC22 (tetratricopeptide repeat domain 22)
- TMEM255A (transmembrane protein 255A)
- OAZ3 (ornithine decarboxylase antizyme 3)
- RASL11A (RAS like family 11 member A)
- PDE1B (phosphodiesterase 1B)
- GGT1 (gamma-glutamyltransferase 1)
- OCM (oncomodulin)
- TLR6 (toll like receptor 6)
- PCDHA5 (protocadherin alpha 5)
- C3orf18 (chromosome 3 open reading frame 18)
- PHYHIP (phytanoyl-CoA 2-hydroxylase interacting protein)
- C19orf84 (chromosome 19 open reading frame 84)
- TBX19 (T-box transcription factor 19)
- PAG1 (phosphoprotein membrane anchor with glycosphingolipid microdomains 1)
- MCF2 (MCF.2 cell line derived transforming sequence)
- SOX7 (SRY-box transcription factor 7)
- C6orf52 (chromosome 6 open reading frame 52)
- PHIP (PHIP subunit of CUL4-Ring ligase complex)
- DUSP28 (dual specificity phosphatase 28)
- MAN1C1 (mannosidase alpha class 1C member 1)
- ARID5A (AT-rich interaction domain 5A)
- HSPA5 (heat shock protein family A (Hsp70) member 5)
- RBBP7 (RB binding protein 7, chromatin remodeling factor)
- GPM6B (glycoprotein M6B)
- SLC6A9 (solute carrier family 6 member 9)
- SPIDR (scaffold protein involved in DNA repair)
- HNRNPA0 (heterogeneous nuclear ribonucleoprotein A0)
- ITGA3 (integrin subunit alpha 3)
- EHBP1 (EH domain binding protein 1)
- MAP4K1 (mitogen-activated protein kinase kinase kinase kinase 1)
- ZNF490 (zinc finger protein 490)
- CTBS (chitobiase)
- HAVCR2 (hepatitis A virus cellular receptor 2)
- GUCY1B1 (guanylate cyclase 1 soluble subunit beta 1)
- BRIX1 (biogenesis of ribosomes BRX1)
- PEX3 (peroxisomal biogenesis factor 3)
- SSB (small RNA binding exonuclease protection factor La)
- VSTM2B (V-set and transmembrane domain containing 2B)
- ARSJ (arylsulfatase family member J)
- ZBTB18 (zinc finger and BTB domain containing 18)
- RAB34 (RAB34, member RAS oncogene family)
- CEP15 (centrosomal protein 15)
- C9orf43 (chromosome 9 open reading frame 43)
- FAR1 (fatty acyl-CoA reductase 1)
- RASSF10 (Ras association domain family member 10)
- TWF2 (twinfilin actin binding protein 2)
- ZNF76 (zinc finger protein 76)
- IGSF10 (immunoglobulin superfamily member 10)
- NCSTN (nicastrin)
- S100A13 (S100 calcium binding protein A13)
- ENO2 (enolase 2)
- MAGT1 (magnesium transporter 1)
- GBF1 (golgi brefeldin A resistant guanine nucleotide exchange factor 1)
- GRIK3 (glutamate ionotropic receptor kainate type subunit 3)
- ZNF331 (zinc finger protein 331)
- ZNF610 (zinc finger protein 610)
- ADAMTSL4 (ADAMTS like 4)
- CRKL (CRK like proto-oncogene, adaptor protein)
- PWP2 (PWP2 small subunit processome component)
- DCLRE1A (DNA cross-link repair 1A)
- MAP4K5 (mitogen-activated protein kinase kinase kinase kinase 5)
- ACTR5 (actin related protein 5)
- ENO1 (enolase 1)
- SPG21 (SPG21 abhydrolase domain containing, maspardin)
- ABHD12B (abhydrolase domain containing 12B)
- GABRA3 (gamma-aminobutyric acid type A receptor subunit alpha3)
- ZNF107 (zinc finger protein 107)
- CARF (calcium responsive transcription factor)
- RNMT (RNA guanine-7 methyltransferase)
- MRPS26 (mitochondrial ribosomal protein S26)
- AIP (AHR interacting HSP90 co-chaperone)
- DCAF7 (DDB1 and CUL4 associated factor 7)
- IDO1 (indoleamine 2,3-dioxygenase 1)
- CACUL1 (CDK2 associated cullin domain 1)
- ZNF100 (zinc finger protein 100)
- PRIMA1 (proline rich membrane anchor 1)

Gene set: MICU2
mitochondrial calcium uptake 2.  (NCBI Entrez Gene Database, 221154)
